Cisplatin-1.17 mg/kg in Saline-Rat-Kidney-1d
Rattus norvegicus, Enrichr library DrugMatrix

Set type: genes differentially expressed in rat or human cells and tissues after a compound
Resource: https://ntp.niehs.nih.gov/drugmatrix/

Up-regulated or higher (318):
Aadat, Acadl, Acsl4, Adora3, Adss2, Auh, Aifm1, Aldh3a2, Aldh6a1, Amfr, Ankrd13c, Anxa1, Araf, Arf4, Atg12, Atp1b1, Atp5f1a, Atp5mf, Atp6v0b, Atp6v1f, B3galnt1, Banf1, Bbs2, Bpnt1, Brk1,
Btf3, Bzw1, C1galt1c1, C1h11orf58, C5h1orf210, Calm2, Cand1, Capn15, Carhsp1, Ccl6, Cct2, Cdc50a, Cdc50b, Cdh1, Cdk1, Cdkn1c, Cdo1, Chd1l, Chmp5, Chordc1, Churc1, Cisd1, Clpx, Cltrn, Cmbl,
Cmc1, Col4a5, Cops9, Cox14, Cox7b, Cr1l, Crb3, Creld2, Cryab, Cryz, Cstb, Ctnnal1, Cxcl12, Dao, Dapk1, Dcn, Defb1, Dennd6a, Dnaja2, Dnajc15, Dusp11, Eef1b2, Eif2s1, Eif2s2, Eif3h,
Eif4a1, Eif5, Emc2, Emcn, Enpep, Erlin1, Faap24, Fam98a, Farsb, Fmc1, Fndc3a, G0s2, Gadd45gip1, Gbe1, Gchfr, Gclc, Gclm, Gdi2, Glod5, Gnb1, Gnpnat1, Gprc5c, Gpx8, Grpel1, Gss,
Gsta2, Gsta3, Gstp1, H1f0, Hadhb, Hao2, Haus4, Hbs1l, Hdac6, HIAT1, Hif1a, Hmga2, Hmgb1, Hnrnpk, Hnrnpm, Hpgd, Hspa5, Hspa8, Hspe1, Hypk, Ibsp, Inmt, Ints13, Irak2, Itm2c,
Itpa, Ivd, Ivns1abp, Jade1, Kcna2, Kdelr2, Kgd4, Krcc1, Lactb2, Lage3, Lamb1, Lamtor2, Laptm4b, Ldha, Ldhal1, Lmbrd1, LOC103690178, LOC494529, LOC685548, LOC690109, Lrpprc, Lrrc42, Ltap1, Luc7l2, Lypla1,
Lyplal1, Maged2, Mal2, Map4k3, Marchf6, Marcks, Mat2b, Mdh2, Mgat3, Mif, Mmp2, Mpc1, Mrpl15, Mrpl16, Mrpl32, Mrpl41, Mrpl53, Mrps24, Mrps30, Mrps33, Mrps5, Mrps7, Mtarc2, Myadm, Ndufa5,
Ndufb11, Ndufb8, Ndufs2, Ndufv2, Nek7, Nfe2l2, Nid2, Nlgn2, Nme1, Nme2, Nptxr, Nrep, Pabir1, Pcbp4, Pdcd6ip, Pecr, Perp, Pfdn1, Pfdn5, Plod2, Plpp2, Pnpt1, Pnrc1, Pnrc2, Pole4,
Polr2g, Popdc2, Ppa1, Ppp1ca, Ppp1cb, Ppp1r1a, Ppp1r36, Prdx1, Prkci, Prp2, Prpsap2, Psma2, Psma5, Psma6, Psmb4, Psmb7, Psme1, Ran, Ranbp9, Rbbp7, Rbis, Reck, RGD1564906, RGD1565157, Rhoc,
Rnf128, Rnls, Rpl13a, Rpl21, Rpl23, Rpl35a, Rpl39, Rps10, Rps11, Rps17, Rps19, Rps20, Rps3a, Rps6, Rps8, Rpsa, Rsl1d1, Rsrc2, S100a4, Sar1b, Scn4a, Scoc, Selenoh, Septin4, Serp1,
Sert1, Skic8, Slc25a4, Slc31a2, Slc6a18, Slco1a1, Slco1a8, Smad5, Snn, Sod1, Sostdc1, Spcs3, Spp2, Ssb, St3gal6, Stmp1, Stt3b, Sub1, Sult1c2a, Tacr1, Tagln2, Tarbp2, Tbca, Tceal8, Tceal9,
Tfam, Tgoln2, Timm10, Timm21, Tm9sf2, Tmed7, Tmem11, Tmem128, Tmem205, Tmem223, Tmem256, Tmem50a, Tmlhe, Tnc, Trpm7, Tspan12, Tspan3, Txn1, Txnip, Uba2, Ube2v2, Ubl3, UGT1A6, Umod, Uqcc2,
Uqcrc2, Uqcrh, Usp33, Vdac3, Vegfa, Vps29, Vps51, Washc3, Wdr11, Wfdc2, Wls, Wtap, Yipf1, Yrdc, Ythdf3, Zfand6, Zfp36l1, Zfp746

Down-regulated or lower (282):
Abcc4, Abhd14b, Abhd17c, Acaa1b, Acaa2, Acads, Acox1, Acp5, Acsm2, Acta2, Acy1, Acyp1, Add3, Adh1c, Agxt2, Ak3, Akr1a1, Anapc5, Anp32a, Ap2m1, Apcs, Apoe, Atp13a1, Atp2b1, Atp5f1c,
Atp5f1d, Atp5mc2, Atp5mc3, Atp5po, Atp6v1c1, Atrnl1, Bckdk, Bex3, Bri3, Bsg, Btbd2, C13h1orf115, Calb1, Calm3, Camk2n1, Cbs, Cbx6, Ccdc47, Cd63, Cd74, Cdc42, Cenatac, Ces1c, Cfl1, Cisd3,
Cnpy3, Coa5, Copa, Copb2, Cope, Copg1, Copz1, Cotl1, Cox5a, Cpq, Crat, Crtap, Csde1, Ctbp1, Ctdsp1, Cuta, Cux1-ps1, Cwc27, Cxxc5, Cycs, Cyp2e1, Cyp4a8, Dcxr, Ddc, Ddx6,
Degs1, Dgkg, Dio1, Dnpep, Dpp7, Dpys, Dusp3, Dynll2, Echs1, Eci3, Eef2, Epcam, Ephx2, Eps8, Espn, Ethe1, Ezr, Fads1, Fahd2a, Fam120a, Fbp1, Fbxw11, Fbxw5, Fmo1, Folr1,
Furin, Fxyd2, G6pc1, Galnt11, Galnt2, Gatm, Gda, Gga3, Ggh, Glb1, Glmp, Glul, Gpx3, Grhpr, Gstt3, Gucy1b2, Haao, Hadh, Herpud1, Hexa, Hnrnpf, Iah1, Idh3g, Igfbp3, Igfbp5,
Igsf11, Ip6k1, Jkamp, Khk, Kiaa1191, Klf9, Klk1b3, Krt7, Lamp1, Ldhb, Lrp2, Ltbp4, Maf, Mbd3, Med25, Mgll, Mgp, Mgst1, Micos10, Minpp1, Mpp1, Mpst, Mrfap1, Msrb1, Mxd4,
Myh9, Napa, Nat8f3, Ndel1, Ndrg1, Ndufs7, Neurl2, Nherf1, Nipsnap1, Nit1, Nr2f2, Odc1, Osgin1, Oxa1l, P4hb, Pacsin2, Pah, Palm2akap2, Parp16, Pbld1, Pccb, Pck1, Pdk2, Pgam1, Pgk1,
Pgrmc1, Phb2, Phpt1, Pitpnb, Pkig, Plac8, Plekhb2, Plpbp, Plpp3, Pnpla2, Ppp2r1b, Prelid1, Prlr, Prodh2, Prph, Prxl2b, Psat1, Psmd2, Psph, Ptcd3, PTHR1, Pyroxd2, Rab11b, Rab11fip5, Rab29,
Rack1, Ranbp1, Rbm8a, Rbp1, Rbpms2, Ren, Rere, RGD1561181, Rnasek, Rnf10, Rpl10, Rpl10a, Rpl29, Rpl32, Rpl6, RT1-Da, Rtl8a, Scnm1, Sdcbp, Sdhb, Sdhd, Selenbp1, Selenof, Selenop, Sephs1,
Sft2d2, Sgta, Slc19a1, Slc22a1, Slc22a18, Slc22a2, Slc25a10, Slc25a3, Slc27a2, Slc37a4, Slc3a1, Slc3a2, Slc48a1, Slc4a4, Slc6a8, Slc7a12, Slc7a7, Smpd1, Snw1, Snx3, Snx5, Snx6, Sparc, Sptbn1, Srp68,
Srrm2, Srsf5, Stard7, Stmn1, Sypl1, Taldo1, Tatdn2, Tff3, Thnsl2, Tln1, Tmbim6, Tmem134, Tmem150a, Tmem51, Tns1, Tob2, Tollip, Trim28, Tsc22d1, Tsc22d4, Tst, Tuba1b, Tubb4b, Uap1l1, Vdac2,
Wbp1l, Wbp2, Wdfy1, Wdr83os, Xylb, Ybx1, Zeb1
